BRD-K42918627_GSK-2126458_MCF7_24_h_3.33_um
Homo sapiens, Harmonizome dataset LINCS L1000 CMAP Signatures of Differentially Expressed Genes for Small Molecules

Set type: small molecule perturbation
Association: gene-small molecule associations by differential expression of gene following small molecule perturbation
Measurement: gene expression by L1000 assay

Increased expression (148):
BTG1, POLR1D, ATF3, MAFF, HLA-E, KCNMA1, HMOX1, AREG, RND3, BHLHE41, MYLIP, CD44, FOXN3, VAT1, FOS, ATF4, ELF3, APOD, MMP7, BEX1, KYNU, YPEL5, SQSTM1, SPSB3, OPHN1,
RB1CC1, GADD45B, CD55, EIF3F, IER5, GCC2, HES1, SERINC1, OPTN, HECA, LAMB3, NPTX2, CDKN1C, SOX4, JUN, PAN2, KLF6, SOCS2, IGBP1, ANKRD36B, EPS8, CBLB, SYNGR3, EIF4B, SPATA20,
RARRES1, CRISP3, NUPR1, SPOCK1, NR4A2, FAXDC2, AMIGO2, MGLL, ZFP36, TOMM20, MAST4, LXN, FN1, MT1X, RPL14, ATP9A, IRS2, LETMD1, KLHL24, KDM3A, RSRP1, JUNB, EFNA1, RAP1GAP, RGS10,
CAST, KDM5B, SLC38A2, SORBS3, GABARAPL1, TSC22D3, PNRC1, INPP4B, DEPP1, PIK3IP1, TSPAN7, HSD17B11, EGR1, PDLIM5, FOXO3, 1060P11.3, NDRG1, FOSB, SDC4, CCNG2, HBP1, TIPARP, JUND, SELENOP, ADM,
PRKCH, FGFR1, CD99, DDIT4, MYC, MAN1A1, ACKR3, MTUS1, NFKBIA, BTG2, PPP1R15A, ERBB2, PCBP2, ARHGAP32, H2BC5, WDR45, MAP7, CDK19, NAP1L1, FOXO4, GOLGA8A, DHRS3, SHC1, NCK2, SAT1,
GCLC, BAG6, ERBB3, CCN1, H2AC25, HIVEP2, FZD7, GADD45A, NOP53, DUSP5, XIST, STX1A, MXI1, FXR1, CD59, CITED2, RALGDS, TSC22D1, GPR137B, SNHG32, PDK4, NEFL, DUSP1

Decreased expression (73):
AK4, ALDH3A2, ALDOC, B3GNT1, BIN1, BIRC5, BRCA1, CAPN1, CCNA2, CCND3, CDC25A, CDC42, CDC6, COL5A1, CSE1L, DCTPP1, DLD, DSCC1, DTL, EBP, EFEMP1, ENO1, EREG, FAH, FEN1,
GINS1, GINS2, HAL, HAT1, HAUS7, IMPA2, LMNB1, LMNB2, LUM, MCAM, MCM10, MCM2, MCM3, MCM4, MCM6, MELK, MRPL12, MYBL2, PARP2, PBK, PCNA, PNP, POLA2, POLR3K, RAD51,
RANBP1, RFC2, RFC3, RPA3, RRM1, RRM2, SERPINA1, SHCBP1, SKP2, SORD, SPC25, SPDL1, SRM, SUV39H1, THBS1, TIPIN, TK1, TMPO, TRIP13, TYMS, UBE2C, VRK1, ZWINT
